Organism: Homo sapiens
Source: Enrichr library RNAseq Automatic GEO Signatures Human
Set type: genes differentially expressed between conditions of a GEO RNA-seq study

Up-regulated or higher (250):
FAT1, MRGPRX3, IL1A, ZFP57, RPS12, PIK3R3, NABP1, PTGS2, LHX1, PANK2, SOD2, IL24, GCH1, TYMP, ARHGDIB, MAPK8IP2, TDRD7, HERPUD1, RASSF6, GPR68, APBA2, APOL3, B4GALT1, IL1B, ARAP3,
SLFN12, ABCA2, CXCL2, TNS3, TP53I3, SEMA3A, CTSB, SAMHD1, HIVEP2, AKR1C3, CSF2, LGALS3BP, PAPSS2, CMPK2, RAET1L, VWDE, NEDD9, CSF3, PAK3, PLOD2, FBN2, CXCL1, TACSTD2, CACNG8, EDN1,
VEGFA, RAB25, TNF, MTRNR2L12, MMP13, IRS1, STING1, OAS2, SLC43A2, MX1, THBS1, TNFSF15, TPT1, MFSD6, CKB, LTB, HSPA5, INHBA, ATP2A2, ANGPTL4, LYN, LGALS8, TAP1, AC141586.5, BEX4,
RUNDC3A, PTAFR, TMEM40, ZNFX1, PSG4, TNFAIP2, ZNF697, CCDC9B, AGPAT3, USB1, MELTF, ANXA6, RPS6KL1, TDRD9, LIF, ZBED2, STAT1, KCNQ3, BTN2A2, CLDN1, GBP3, SDCBP2, IL32, MTRNR2L8, FGF5,
DRAM1, FADS3, ACSL6, SEMA4A, CCN6, RBMS2, TMEM62, FABP6, EFNA1, TIMCC, CSF1, GPRC5A, CARD11, TMED7-TICAM2, IL36G, C3, LCE3D, CT62, ERRFI1, CYB561, TP53INP2, HSP90B1, NCF2, SIPA1L3, IL7R,
CCNJL, SAA2, GBGT1, KRT18, ISG15, FAP, BST2, IFI27, RPL22L1, PRSS12, ATP9A, DRC11, NFKBIE, KRT75, IRF5, LPAR1, MTRNR2L1, VEGFC, KCTD12, SAT1, SGK1, NFKBIZ, VSTM2L, TUB, FMNL1,
CCND2, RAI14, IFNK, CCDC88C, ICAM1, F3, NFKBIA, MANSC1, NFKB2, LPXN, GPX2, SIPA1L1, CFH, NTM, SPDEF, LETM2, FLI1, NGF, MYO1B, RAB3D, SYT1, SP140L, CXCL16, DSCAM, PHLDA1,
APLN, FCRLA, TRIM47, LRG1, ASB1, FZD5, NQO1, HBEGF, GADD45A, SERPINB2, SLFN11, DCBLD1, AMIGO2, ANTXR1, MMP25, GJA3, PDCD6IPP2, IFI44L, PTPRK, RGPD2, PTHLH, MMP17, APOL2, HYAL3, PROSER2,
DNAJA4, MAPK13, AC027612.6, MMP3, AOX1, ZFP42, TUSC3, P2RX5, SLC41A2, B3GALNT1, IRAK2, TUBB3, BID, HCAR3, LRRC75A, OASL, KYNU, HERC2P2, PLEKHG4, MT1L, LARGE2, HS3ST3B1, APOL1, SAA1, OAS3,
ACADVL, TIMP2, TRIML2, TRAF1, USP18, NLRP2, BEND7, CXCL8, MPZL2, SLC7A2, RNASE7, NRG1, PDPN, NIPAL4, CCL20, SHC1, SQSTM1, MT-ND2, TGFBR2, IGFL1, DAPP1, TM4SF19, ULBP2, POLM, TRANK1

Down-regulated or lower (250):
ACP5, ADAMTSL1, ADARB1, ADD2, ADGRL2, AKAP12, ALDH1L2, ALOX15B, ANLN, APCDD1, AQP3, ARHGEF17, ARMCX2, ASF1B, AURKB, BGN, BIRC5, BMP4, BRINP3, BUB1, BUB1B, C2CD2, CALML3, CAMK2N1, CASP14,
CCDC8, CCN2, CDCA3, CDCA5, CDCA8, CDH11, CDH4, CDHR1, CDIP1, CEMIP, CENPF, CEP250, CEP55, CHAF1A, CHST2, CIT, CKAP2L, COL12A1, COL17A1, COL18A1, COL22A1, COL8A1, CORO6, COXFA4L2, CPA4,
CSMD2, CSPG4, CTSK, CTSV, CXCR1, CYB5R2, DENND2A, DOCK9, DTL, DYNC2I2, ELAPOR2, EMP1, EMP2, ENDOD1, EPHB2, EPHB3, EPN3, EVC, FAM20C, FANCD2, FANCI, FBLN1, FEN1, FERMT1, FGFR2,
FHL1, FKBP10, FKBP5, FLRT3, FN1, FOXM1, FRAS1, FYN, G0S2, GEMIN8, GJB2, GLUL, GNAL, GPC4, GPX3, GTSE1, HCFC1R1, HJURP, HMGB2, HS3ST2, HSPA12A, HSPA2, IDH2, IFFO2, IGFL3,
IL1R2, INPP5D, IQGAP3, ISM1, ITGA4, IVD, JAM3, KANK1, KIF20A, KIF23, KIF2C, KIF4A, KIFC1, KLK10, KLK5, KLK8, KRT14, KRT15, KRT16, KRT19, KRT6B, KRT7, L1TD1, LCP1, LHX2,
LIG1, LMNB1, MAF, MALL, MAN1A1, MCM2, MCM4, MCM7, MKI67, MMP1, MTUS1, MXRA5, MYBL2, MYCBPAP, MYLK, MYORG, NCAPD2, NCAPG, NCAPH, NCAPH2, NDRG1, NEFL, NEO1, NFATC4, NIBAN1,
NID1, NPAS2, NPR2, NRP2, NSD2, NUPR1, NUSAP1, NXPH4, NYNRIN, ODC1, P3H2, PABPC1P4, PADI3, PAPLN, PCDHGC5, PCYT1B, PEG10, PHGDH, PLD5, PLK1, PNPLA3, POLE, POSTN, POU2F2, PPL,
PRC1, PRXL2A, PTGS1, PTPRZ1, PTTG1, PYGB, QPRT, RASGEF1A, RBP1, RNF128, RPS6KA2, S100A6, SACK1A, SACK1D, SATB1, SCN4B, SCN8A, SDC1, SDK2, SELENOM, SEMA5A, SERPINB7, SERPINE1, SERPINE2, SFRP1,
SGCE, SLC1A4, SLC2A1, SLC2A3, SLC7A8, SLIT2, SMOC1, SNX29, SPAG5, SPOCK1, SPRR1B, SRPX, ST8SIA2, STMN3, SUGCT, SULF2, SYNE2, SYNE3, SYT7, TACC3, TBX1, TENM3, TENM4, TENT5B, TFCP2L1,
TGFB2, TGFBI, THBS2, THY1, TIMP3, TK1, TLL1, TLN2, TMEM200A, TOP2A, TP53I11, TPM2, TPX2, TXNIP, UBE2C, USP32P1, VCAN, VIM, WNT9A, XPC, XYLT1, ZNF395, ZNF677, ZSCAN18, ZWINT

Set: Irf2 Master Keratinocyte Fate GSE135679 1
Study: GSE135679
